Gene list: LJP006 LNCAP 24H-sorafenib-10
Species: Homo sapiens
Database: Enrichr library LINCS L1000 Chem Pert
Set type: genes differentially expressed after treatment with a drug or compound
Resource: https://clue.io/

Up-regulated or higher (165):
ABCG1, ADGRG2, AGT, AHCYL1, AIF1, AKR1C1, AKR1C2, ANXA1, ANXA2, ANXA2P2, ARHGEF2, ATF3, ATF4, ATF6, ATXN1, BEX1, BIRC2, BTG1, C1QA, C1QB, CA1, CADM1, CARS1, CASK, CBLB,
CCPG1, CD163, CD24, CD55, CD99, CDKN1A, CEBPB, CEBPG, CEMIP2, CLDN10, CLIP2, CLU, COL1A1, COL5A1, COL5A2, CRYAB, CTH, CYFIP2, CYP4B1, DDB2, DDIT3, DDX3Y, DEFB1, DHRS2, DNAJB2,
DNAJB9, DNAJC12, EIF1, EIF1AY, EIF5, EPAS1, F2RL1, FNDC3B, FOSL2, FTH1, FYN, GABARAPL1, GADD45A, GADD45B, GATA6, GATAD1, GFPT1, GJA1, GSTM2, HBB, HBD, HMOX1, HSP90B1, HSPB8, IDS,
IER5, IFI27, IFRD1, IGFBP3, IRS1, ITM2A, JAG1, JAK1, KDM3A, KLF4, KLF6, KRT23, KRT7, LARP6, LCN2, LMO2, MAN2A1, MAP1B, MAP1LC3B, MAPKAPK2, MERTK, MFAP3L, MFAP5, MICALL1, MID1,
NFIL3, NIBAN1, NMI, NMRK1, NPY1R, NUCB2, NUPR1, OLFML3, OPTN, P4HA2, PAWR, PAX6, PDGFC, PECR, PIPOX, PKP2, PLCE1, PLK2, PRKAG2, PRSS23, PXDC1, PXDN, QPCT, RAB9A, RBKS,
RBMS1, RBP1, RHOQ, RIOK3, RIT1, RNASE1, RRAGC, RUNX3, SARS1, SAT1, SEL1L3, SELENOP, SERPINH1, SH3GLB1, SH3YL1, SLC24A3, SLC7A11, SORL1, SPAG1, SQSTM1, STAB1, SYNGR3, TES, TFE3, TGIF1,
TNFRSF12A, TNFRSF21, TRIB3, TSC22D3, TUBB2B, UPP1, VGLL4, WASHC4, WSB1, YARS1, YPEL5, ZFAND5, ZMAT3, ZNF165, ZYX

Down-regulated or lower (130):
- FOLH1 (folate hydrolase 1)
- ADD3 (adducin 3)
- GINS2 (GINS complex subunit 2)
- SFRP1 (secreted frizzled related protein 1)
- IARS2 (isoleucyl-tRNA synthetase 2, mitochondrial)
- KLK2 (kallikrein related peptidase 2)
- CDK1 (cyclin dependent kinase 1)
- NR2F2 (nuclear receptor subfamily 2 group F member 2)
- TRIP13 (thyroid hormone receptor interactor 13)
- MCM10 (minichromosome maintenance 10 replication initiation factor)
- TMPO (thymopoietin)
- TMSB15A (thymosin beta 15A)
- APOD (apolipoprotein D)
- DDX39A (DExD-box helicase 39A)
- NCAPD3 (non-SMC condensin II complex subunit D3)
- GAL (galanin and GMAP prepropeptide)
- SLC5A6 (solute carrier family 5 member 6)
- ZWINT (ZW10 interacting kinetochore protein)
- SPDEF (SAM pointed domain containing ETS transcription factor)
- FKBP5 (FKBP prolyl isomerase 5)
- ATAD2 (ATPase family AAA domain containing 2)
- LBR (lamin B receptor)
- FHL1 (four and a half LIM domains 1)
- NUSAP1 (nucleolar and spindle associated protein 1)
- DEGS1 (delta 4-desaturase, sphingolipid 1)
- MCM5 (minichromosome maintenance complex component 5)
- LUM (lumican)
- PLK1 (polo like kinase 1)
- FEN1 (flap structure-specific endonuclease 1)
- SLC39A6 (solute carrier family 39 member 6)
- PIP (prolactin induced protein)
- MME (membrane metalloendopeptidase)
- SEPHS1 (selenophosphate synthetase 1)
- FASN (fatty acid synthase)
- SLCO4A1 (solute carrier organic anion transporter family member 4A1)
- MYH11 (myosin heavy chain 11)
- MYCBP2 (MYC binding protein 2)
- PTGS2 (prostaglandin-endoperoxide synthase 2)
- GUCY1A1 (guanylate cyclase 1 soluble subunit alpha 1)
- DTL (denticleless E3 ubiquitin protein ligase adapter)
- NEK2 (NIMA related kinase 2)
- TK1 (thymidine kinase 1)
- DUSP2 (dual specificity phosphatase 2)
- KIF20A (kinesin family member 20A)
- TMEM97 (transmembrane protein 97)
- MCM4 (minichromosome maintenance complex component 4)
- LTF (lactotransferrin)
- ALDH1A3 (aldehyde dehydrogenase 1 family member A3)
- CCNA2 (cyclin A2)
- CDK2 (cyclin dependent kinase 2)
- NR3C1 (nuclear receptor subfamily 3 group C member 1)
- ENPP2 (ectonucleotide pyrophosphatase/phosphodiesterase 2)
- IRX5 (iroquois homeobox 5)
- RFC3 (replication factor C subunit 3)
- CCNE2 (cyclin E2)
- SRSF6 (serine and arginine rich splicing factor 6)
- LMNB1 (lamin B1)
- DHCR24 (24-dehydrocholesterol reductase)
- CCL19 (C-C motif chemokine ligand 19)
- NME1 (NME/NM23 nucleoside diphosphate kinase 1)
- CTSK (cathepsin K)
- EBP (EBP cholestenol delta-isomerase)
- RRM2 (ribonucleotide reductase regulatory subunit M2)
- ASF1B (anti-silencing function 1B histone chaperone)
- MTHFD1 (methylenetetrahydrofolate dehydrogenase, cyclohydrolase and formyltetrahydrofolate synthetase 1)
- ETV1 (ETS variant transcription factor 1)
- TFAP2B (transcription factor AP-2 beta)
- MCM7 (minichromosome maintenance complex component 7)
- NREP (neuronal regeneration related protein)
- SRM (spermidine synthase)
- CSE1L (chromosome segregation 1 like)
- NUP85 (nucleoporin 85)
- MYCBP (MYC binding protein)
- IGF1R (insulin like growth factor 1 receptor)
- DHFR (dihydrofolate reductase)
- ADH1B (alcohol dehydrogenase 1B (class I), beta polypeptide)
- H2AX (H2A.X variant histone)
- RAD51AP1 (RAD51 associated protein 1)
- PSMA2 (proteasome 20S subunit alpha 2)
- HELLS (helicase, lymphoid specific)
- TNC (tenascin C)
- CCND1 (cyclin D1)
- SLC16A6 (solute carrier family 16 member 6)
- GINS1 (GINS complex subunit 1)
- NVL (nuclear VCP like)
- CALM3 (calmodulin 3)
- HMG20B (high mobility group 20B)
- PCNA (proliferating cell nuclear antigen)
- NUP93 (nucleoporin 93)
- IFRD2 (interferon related developmental regulator 2)
- CDCA4 (cell division cycle associated 4)
- MCM3 (minichromosome maintenance complex component 3)
- MCM2 (minichromosome maintenance complex component 2)
- MYC (MYC proto-oncogene, bHLH transcription factor)
- RCC1 (regulator of chromosome condensation 1)
- KCNJ15 (potassium inwardly rectifying channel subfamily J member 15)
- LSM4 (LSM4 homolog, U6 small nuclear RNA and mRNA degradation associated)
- EFEMP1 (EGF-like fibulin extracellular matrix protein 1)
- ABCC4 (ATP binding cassette subfamily C member 4 (PEL blood group))
- HPRT1 (hypoxanthine phosphoribosyltransferase 1)
- ASPM (assembly factor for spindle microtubules)
- DHRS7 (dehydrogenase/reductase 7)
- CDC25A (cell division cycle 25A)
- PAICS (phosphoribosylaminoimidazole carboxylase and phosphoribosylaminoimidazolesuccinocarboxamide synthase)
- CCR2 (C-C motif chemokine receptor 2)
- LY6E (lymphocyte antigen 6 family member E)
- G3BP1 (G3BP stress granule assembly factor 1)
- CENPF (centromere protein F)
- FANCI (FA complementation group I)
- CPNE3 (copine 3)
- ATP1B1 (ATPase Na+/K+ transporting subunit beta 1)
- CHIT1 (chitinase 1)
- POLE2 (DNA polymerase epsilon 2, accessory subunit)
- LTB (lymphotoxin beta)
- PRC1 (protein regulator of cytokinesis 1)
- MFSD12 (major facilitator superfamily domain containing 12)
- PCLAF (PCNA clamp associated factor)
- DUT (deoxyuridine triphosphatase)
- PNP (purine nucleoside phosphorylase)
- CDC45 (cell division cycle 45)
- STMN2 (stathmin 2)
- CANT1 (calcium activated nucleotidase 1)
- IMPDH2 (inosine monophosphate dehydrogenase 2)
- SORD (sorbitol dehydrogenase)
- CNTNAP2 (contactin associated protein 2)
- KIF18B (kinesin family member 18B)
- TOB1 (transducer of ERBB2, 1)
- MCM6 (minichromosome maintenance complex component 6)
- KLK3 (kallikrein related peptidase 3)
- MAD2L1 (mitotic arrest deficient 2 like 1)
